CRCGN017_MCF10A.WT.HP_24H:I03
Homo sapiens, Harmonizome dataset Carcinogenome Chemical Perturbation Carcinogenicity Signatures

o-aminoazotoluene 11.09 um perturbation at 24 h in MCF10A.WT.HP (Carcinogenome)

Set type: small molecule perturbation
Association: gene-small molecule perturbation associations by differential expression of gene following small molecule perturbation
Measurement: gene expression by L1000 assay

Increased expression (18):
IKBKE, IGHMBP2, CCL2, E2F2, TIAM1, COMP, ZW10, FIS1, POLE2, HMX1, PDCD1, CD40LG, HSD17B11, MCUB, RAX, IKZF4, PRODH, FAT2

Decreased expression (10):
- TARBP1 (tRNA guanosine 2 -O-methyltransferase TARBP1)
- CCDC86 (coiled-coil domain containing 86)
- IARS2 (isoleucyl-tRNA synthetase 2, mitochondrial)
- ARID4B (AT-rich interaction domain 4B)
- GOLT1B (golgi transport 1B)
- HLA-DMA (major histocompatibility complex, class II, DM alpha)
- GRN (granulin precursor)
- NGRN (neugrin, neurite outgrowth associated)
- TLE1 (TLE family member 1, transcriptional corepressor)
- STAT1 (signal transducer and activator of transcription 1)
